Organism: Homo sapiens
Source: Harmonizome dataset Carcinogenome Chemical Perturbation Carcinogenicity Signatures
Set type: small molecule perturbation
Association: gene-small molecule perturbation associations by differential expression of gene following small molecule perturbation
Measurement: gene expression by L1000 assay

Increased expression (105):
ABHD6, BID, PLA2G4A, SMIM40, OLFM1, APBB2, ABCB6, TRHDE, HBB, DNAJB2, CXCR4, KDM5D, FBXL12, EPHA3, EMSY, GRB7, ARMCX2, EIF1AY, TERT, MMP2, HOOK1, CDK14, RPL39L, TEDC2, RSF1,
RBM41, CRYZL1, VENTX, CPE, PTPN14, CRELD2, NLGN4Y, DNMT3A, ZNF257, CEP152, SNCB, PDE2A, ASPHD1, ZNF273, HTD2, ZNF675, USP9Y, CADM1, FBXO11, DDX3Y, WDR7, CDC37L1, CAMK1D, KCNN1, MTAP,
GRIN2A, IRAG2, PCDHA9, ZNF559-ZNF177, ECHDC3, KLF3, FGF16, GABRG2, ZNF141, DCC, GRM2, SEZ6L, LAP3, MAGIX, VPS28, IGFBP5, ZNF232, ZNF135, PPOX, ZNF208, NDST4, RFNG, MRPS18C, DFFA, ICAM5,
TESK1, SALL2, LRAT, IL36R, DBF4B, TIMM50, QSER1, FZD1, GPR63, MOB3B, SH3GL2, FGFR2, VASH2, IMPACT, UTF1, SLC4A5, HPX, CSAD, ZNF778, NDUFAF7, ZNF804A, POU5F1, CDC40, SYN1, CIAO3,
PAX7, SUSD4, SLC9A2, ZNF253, WNT1

Decreased expression (31):
- PUF60 (poly(U) binding splicing factor 60)
- HAT1 (histone acetyltransferase 1)
- GRN (granulin precursor)
- MSN (moesin)
- CCNB1 (cyclin B1)
- FASTKD5 (FASTK mitochondrial RNA regulator 5)
- SCYL3 (SCY1 like pseudokinase 3)
- SQSTM1 (sequestosome 1)
- SMC1A (structural maintenance of chromosomes 1A)
- FPGS (folylpolyglutamate synthase)
- KDM5C (lysine demethylase 5C)
- UBE2S (ubiquitin conjugating enzyme E2 S)
- RAB1B (RAB1B, member RAS oncogene family)
- CDC20 (cell division cycle 20)
- TRPC4AP (transient receptor potential cation channel subfamily C member 4 associated protein)
- FBXO7 (F-box protein 7)
- LOC112694756 (uncharaterized LOC112694756)
- CIAPIN1 (cytokine induced apoptosis inhibitor 1)
- TMEM109 (transmembrane protein 109)
- AKT1 (AKT serine/threonine kinase 1)
- GIPC1 (GIPC PDZ domain containing family member 1)
- CLTC (clathrin heavy chain)
- PNKP (polynucleotide kinase 3'-phosphatase)
- PRKCH (protein kinase C eta)
- CKAP5 (cytoskeleton associated protein 5)
- SERPINB6 (serpin family B member 6)
- LRPAP1 (LDL receptor related protein associated protein 1)
- VAT1 (vesicle amine transport 1)
- CTPS1 (CTP synthase 1)
- ARFIP2 (ARF interacting protein 2)
- TSC22D4 (TSC22 domain family member 4)

Set: CRCGN017_MCF10A.TP53.M_24H:O14
quinoline 33.72 um perturbation at 24 h in MCF10A.TP53.M (Carcinogenome)
